Organism: Rattus norvegicus
Source: Enrichr library DrugMatrix
Set type: genes differentially expressed in rat or human cells and tissues after a compound
Resource: https://ntp.niehs.nih.gov/drugmatrix/

Up-regulated or higher (313):
Zfp36l1, Penk, Trnt1, Urod, Anp32a, Lmod2, Cd36, Dsp, Slc25a20, Mrpl30, Vps29, Acaa2, Rrad, Ndufs6, Auh, Card19, Arid2, Adamts1, Serf2, Slc4a1ap, Ednra, Jun, Btg2, Pole4, Sesn1,
Prkag1, Ube2z, Clpx, Wbp2, Rbm8a, Eva1b, Usp14, C1qbp, Acadm, Ppp1r3c, Jade1, Tmem147, Dusp5, Akap17a, Tsen34, Pts, Snx33, Cep85, Pigu, Ptpn11, Ccl5, Ndufa10l1, Gja1, Map2k1, S100a16,
Psmb4, Jup, Ivd, Zfp36, Atp6v1c1, Cox7b, Htra3, Plk2, Mrps9, Etfb, Lypla2, Amhr2, Acat1, Mfn1, Mypn, Retreg1, Apoo, Fcf1, Cebpd, Ndel1, Junb, Hbs1l, Emc2, Ctsl, Coq7,
Itm2c, Ptgr1, Ndufaf8, Atp6v0b, Tcp11l2, Pkig, Rpl23, Echdc2, Ivns1abp, Depp1, Rraga, Atp5pb, Fibp, Tdrd7, Cox10, Slc38a2, Rab29, Thada, Pxmp2, Mdh2, Dusp7, Jam2, Prkar1a, Rhoa, Hadhb,
Psmc2, Lsm14a, Psma1, Pnrc1, Ldaf1, Sh3bgr, Bsg, Mrpl28, Suclg1, Ndufs2, Arl8b, Atf3, Luc7l2, Mrpl54, Emc3, Mrfap1, Bpnt1, Ube2b, Clp1, Use1, Hmgn3, Fos, Cavin3, RT1-Da, Fcgrt,
Rexo4, Rbm18, Mgp, Zfp330, Ap1s2, Fh, Cdv3l1, Dock9, Ctsf, Fth1, Amfr, Ppp1ca, Mylk3, Echs1, Kat2b, Rps20, Sod1, Mavs, Gpc1, Hibadh, Psma5, Pln, Cd63, Gpihbp1, Sik1,
Mmp14, Cdc42, Slc25a4, Cox6a2, Prdx2, Arl6ip5, Slu7, Klf4, Ndufb11, Gstp1, Agl, Cox8b, Herpud1, Phlda1, Cdk11bl1, Ip6k1, Bckdhb, Dst, Marchf6, Uqcrc2, Ddi2, Slco2b1, Mtch2, Ldhb, Selenbp1,
Abhd18, Brox, Tspan12, Atp5po, Rnf114, Lypla1, Aldh6a1, H1f0, Agrn, Klc1, Cox14, Pnpla2, Psmd2, Ddit4l, G3bp2, Xirp1, Acads, Mesd, Atp5f1c, Mdh1, Egr1, Clu, Ankmy2, Park7, Sctr,
Klf9, Lamp1, Ndufb2, Psmc5, Irx4, Ppp2cb, Mtx2, Psma6, Lamtor1, Mims1, Eif4ebp1, Fundc1, Ywhag, Ece1, Ndufa3, Pfdn1, Selenow, Uqcc2, Txnip, Tpd52l1, Bag3, Fech, Sypl1, Ccdc141, Vamp5,
Poglut3, Rgs5, Rgs2, Pmpca, Rps8, Mrps35, Klf6, Ca14, Acta2, Man2c1, Ptp4a3, Pyroxd2, Coa5, Zfp36l2, Ackr3, Osgin1, Psmd12, Glul, Acox1, Ybx1, Clybl, Man1c1, Cd53, Ap2m1, Pdk2,
Tmed10, Micos10, Tmem256, Rbpms, Hspb6, Igfbp6, Cisd1, Abra, Acadl, Fam162a, St3gal6, Atp5mc1, Ccnd2, Ndufa5, Cd1d1, Cox18, Tcp1, Stmp1, Rps3a, Id1, Nr0b2, Cs, Plaat3, Tle5, Ndufb7,
Lamtor2, Ddx27, Bri3, Idh3g, Ier2, Ddc, Atp5f1a, Fabp4, Gpcpd1, Nedd4, Akr1b1, Slc6a8, Ehd1, Mrpl43, Eef1b2, Cox17, Gpx3, Tmem50a, Rock2, Rhot1, Tcea3, Adprhl1, Coq10a, Rai14, Ramp2,
Dcn, Vdac2, Dnajc8, Rnase4, Bzw2, Pi16, Napa, Bud31, Kansl2, Ephx2, Nme2, Ypel3, Schip1

Down-regulated or lower (287):
Abhd8 Abi1 Abi3bp Acsl1 Acta1 Acy1 Adgre5 Adora3 Adrb2 Ahdc1 Akt1 Akt2 Alas1 Alas2 Alox15 Ankrd13c Anxa1 Anxa5 Araf Arap1 Asic3 Atp5f1d Atp5mc3 Atp5mf Baat
Banf1 Bmal1 Btbd1 Btf3 C18h18orf32 Calm2 Casq1 Casq2 Cav1 Cavin1 Cavin2 Ccn2 Ccn3 Ccng1 Ccni Ccnl1 Cd74 Cfap20 Cfl1 Chchd3 Chd4 Chst10 Ciapin1 Cidea Ckm
Cltc Col4a5 Col5a1 Col5a3 Col6a1 Copa Copb2 Cope Copz1 Cox7a2l Cryab Csrp1 Csrp3 Cstb Cycs Dctn5 Dennd5a Dlat Dlc1 Dnaaf9 Dnajc15 Dnpep Dot1l Dstn Dus1l
Dusp3 Dyrk2 Eef2 Efnb3 Ehd2 Ehd4 Eif4a1 Eln Esd Faap24 Fads3 Fam98b Fat1 Fblim1 Fbln5 Fez2 Fhl2 Flna Fyco1 Gadd45gip1 Gask1b Gclm Gfm1 Ghdc Git1
Glod5 Gmpr Gpn1 Gsta2 Hacd1 Hadh Hipk1 Hk1 Hnrnpm Hprt1 Hspa5 Hspa8 Hspb7 Hspb8 Hspe1 Ibsp Idh3a Igfbp5 Il6st Ilk Immt Inpp5a Itga7 Kank1 Katnbl1
Kcna2 Kdelr2 Kgd4 Khk Kiaa1191 Pnp Kmt2b Lage3 Ldb3 Ldha Ldhal1 Lhfpl6 Lmcd1 LOC690109 Loxl1 Lrpprc Ltbp4 Lum Maf1 Mag Maged2 Manf Map3k12 Marcks Mcrip2
Mef2a Memo1 Mmp2 Mpc1 Mrpl11 Mrpl52 Mrpl9 Mrps14 Mrps5 Mxd4 Myadm Mybpc3 Myh11 Myh9 Myl3 Nap1l4 Ndrg4 Ndufb5 Ndufb8 Nfib Niban2 Nid2 Nlgn2 Npepl1 Nrep
Nudt18 Ola1 P4hb Pabir1 Pacc1 Pcsk6 Pdia3 Pecr Pgam1 Pgap6 Pgk1 Phb2 Pitpnb Pklr Pla2g5 Plat Plec Plpp3 Pmp22 Polr2f Popdc2 Postn Ppif Ppp1r18 Ppp2r1b
Prph Psmb3 Pum2 Rab5if Rack1 Raly Rangrf Rarres2 Rbbp7 Rbis Rnf10 Rpl10 Rpl10a Rpl12 Rpl32 Rpl39 Rps10 Rps11 Rps15 Rps17 Rps19 Rps6 Rpsa Rtl8a S100a4
Samm50 Sccpdh Scn7a Sdf4 Sdhd Selenof Selenop Serpinh1 Serpini2 Sert1 Shank3 Shmt2 Slain2 Slc12a7 Slc25a3 Slc4a3 Sltm Smad5 Snrpb Snx3 Son Sorbs2 Sox18 Sparc Sptbn1
St6galnac2 Strip1 Strn4 Stt3b Sulf2 Tagln Tagln2 Tbca Tceal9 Tfrc Timm21 Tln1 Tln2 Tmcc2 Tmed7 Tmem134 Tmem223 Tmem38a Tmem65 Tnfrsf12a Tnni3 Tns1 Tpm1 Tpm2 Tpm4
Trak2 Tsc22d1 Tuba1b Tubb4b Vdac3 Vim Vps51 Wdr1 Wdr18 Wsb2 Ywhah Zeb1

Gene set: Rolipram-75 mg/kg in CMC-Rat-Heart-1d
